Organism: Homo sapiens
Source: Harmonizome dataset Carcinogenome Chemical Perturbation Carcinogenicity Signatures
Set type: small molecule perturbation
Association: gene-small molecule perturbation associations by differential expression of gene following small molecule perturbation
Measurement: gene expression by L1000 assay

Increased expression (12):
NFKBIE GARRE1 AGR2 ABCC5 DDX3Y ATMIN TRAPPC8 CASP7 TMEM165 LGMN SLC16A7 CNRIP1

Decreased expression (26):
HMGCS1, DNM1L, YARS2, MSMO1, NUSAP1, TIMM9, CCDC86, MAP4K4, RPIA, GDF15, CD44, NGRN, SINHCAF, RNF167, THAP11, ADH5, CD3E, NUP155, IL10RA, IL13, GTF3C3, CAPRIN2, DCLRE1B, MAPKAPK3, CD3D,
PRC1

Set: CRCGN017_MCF10A.TP53.M_24H:I03
o-aminoazotoluene 11.09 um perturbation at 24 h in MCF10A.TP53.M (Carcinogenome)
